Gene list: Graveoline
Species: Homo sapiens
Database: Enrichr library LINCS L1000 Chem Pert Consensus Sigs
Set type: genes differentially expressed after treatment with a drug or compound
Resource: https://maayanlab.cloud/sigcom-lincs/#/Download

Up-regulated or higher (247):
ACSL1, ADA, ADH1B, ADIPOQ, ADM, AKAP12, ALCAM, ALDH1A1, ALDH2, ALOX5AP, AMOTL2, APBB2, APOLD1, AQP9, ARHGAP29, ASRGL1, ATP9A, AUTS2, AZGP1, BACH1, BCAR3, BCL3, BECN1, BMP2, C5AR1,
CA12, CALML5, CAV2, CCDC86, CCR7, CD14, CD163, CD36, CD53, CD93, CDC42, CDK6, CDKN2A, CDSN, CEP70, CHEK1, CHI3L1, CHI3L2, CHL1, CHMP4A, CHRDL1, CHST2, CIDEC, CLDN10, CLIP2,
CLU, CNN2, CNN3, CNPY3, COL18A1, COL6A1, COL6A3, COL9A3, COLEC12, CPB1, CPD, CRYAB, CTNND1, CYBB, DAPK1, DBN1, DEFB1, DHRS3, DKK1, DLC1, DNAJA3, DSC1, DSG1, EDNRB, EHD2,
ELL2, EML3, ENG, ENO2, EPB41L4B, F3, FABP4, FCGBP, FCN1, FEZ1, FLG, FLOT2, FN1, FOXC1, FOXD1, FPGS, FRY, FSD1, G0S2, GAL, GATM, GEM, GGA1, GJA1, GNAI1,
GPX4, GSTP1, HACD1, HCLS1, HDDC2, HILPDA, HLA-DPB1, HLA-DRB1, HMGA1, HNRNPL, HOXB2, HOXB7, HP, IFITM2, IFITM3, IGF2BP3, IL6ST, IMPA2, ITGA6, ITGB2, ITPRID2, JMJD6, KLF9, KLK11, KLK6,
KLK7, KLK8, KRT1, KRT10, KRT2, LAMA4, LAMP3, LAPTM4B, LAPTM5, LCN2, LGALS8, LIMA1, LOX, LPL, LRRC32, LYPD1, LYZ, MCAM, MCOLN1, MEOX2, MET, MGLL, MICALL1, MID1, MINDY1,
MKNK1, MMD, MME, MYRF, NADK, NAMPT, NCF2, NES, NETO2, NGRN, NLGN4X, NLRP2, NNMT, NR2F6, NRIP3, NSMF, NTS, NXN, ODAM, OGFOD3, OPHN1, OSBPL3, P2RX4, PACSIN2, PDE4D,
PDGFC, PDP1, PDZD2, PECR, PGC, PGGHG, PIEZO2, PLBD1, PLCXD1, PLIN1, PLK2, POLR2L, POSTN, PPP4R3A, PRUNE1, PSMD2, PTPRZ1, PUDP, PXDC1, PXMP2, RAB20, RAB7A, RAD23B, RARRES1, RASGRP1,
RBP4, RDX, RELN, RETREG2, RGL1, RGS2, RHOH, S100A12, S100A8, SCARB2, SCD5, SCGB1A1, SELL, SERPINB9, SH3BP4, SIAH2, SLA, SLC11A2, SLC3A1, SLC4A4, SMC1A, SORBS3, SPOP, SPRY1, SPRY4,
SRC, SST, STC2, STK10, STK32B, STUB1, SUB1, TAGLN2, TFAP2C, TFRC, TGFBR2, TIMP4, TLR4, TSPAN13, TWIST1, VSIG4, VWA1, VWF, WFDC2, WSB1, ZNF134, ZNF586

Down-regulated or lower (246):
A2M, ABAT, ACTA1, ADD3, AHNAK, ALB, ALDOB, AMIGO2, AMMECR1, ANK2, AOC1, APOA1, AREG, ASPN, BLNK, CANT1, CAPN3, CAPN6, CAST, CCNB1, CCNG1, CD46, CD52, CD9, CDC20,
CDH1, CDKN1A, CEACAM1, CEACAM5, CEACAM6, CEACAM7, CHGB, CKM, CKS2, CLCA4, CLEC11A, CLN8, CLTC, CMAS, COG7, COL10A1, COL15A1, COL16A1, CPE, CREB3L2, CSRP1, CSRP3, CTBP2, CXCL9, DACH1,
DLK1, DNAJB1, DNAJC12, ECM1, EDNRA, EFCAB14, EIF3G, EIF4A3, ELP1, ENPP1, ERP44, FABP1, FBP1, FGFBP1, FGL2, FST, FXYD3, G3BP1, GABRP, GALNT1, GALNT3, GLA, GMDS, GMPR, GNAS,
GOLGA8A, GOLGA8H, GREB1, GREM1, GTF2H3, HAMP, HEPH, HHEX, HMOX1, HPGD, HSP90AB1, HSPA1A, HSPA6, HSPA8, HSPH1, ICAM4, IER5, IFI27, IFIT1, IGF1, IGFBP1, IGFBP5, IGSF1, IL1B, IMPDH2,
INHBE, INSIG1, INSM1, INTS8, ISG20, ISLR, ITM2A, JAG1, KCNN4, KDM5D, KLHL41, KRT13, KRT15, KRT18, KRT19, KRT20, KRT5, KRT6B, KRT7, KRT8, LCMT1, LDB3, LGR4, LMO2, LPCAT4,
LRRC17, LTA4H, LY6H, MAF, MAN2A1, MAP9, MAPKAPK3, MATN2, MB, MFAP4, MFAP5, MGP, MICAL2, MMP11, MMP12, MPO, MT1X, MXI1, MYBPC1, MYH11, MYH2, MYH3, MYL1, MYL2, MYLIP,
MYOM2, MYOT, MYOZ2, NDP, NPC2, NSUN6, NT5C2, NTRK2, NUP107, NUPR1, OGN, OLFM1, OLFM4, ORM1, PALLD, PAN2, PDCD4, PDE1A, PDE4DIP, PDLIM3, PEG3, PHLDA2, PI3, PITX1, PLAT,
PLAU, PLCB4, PMEPA1, PNMA8A, PPP1CC, PPP1R16B, PPP3CA, PRAME, PRTN3, PSCA, PTDSS1, PTGER4, PTH2R, PTN, PTPRN2, PTPRO, RAP2A, RGS10, RHCG, RPS26, RPS4Y1, RSRP1, RUNX1T1, S100A14, SCD,
SCGB2A2, SCPEP1, SERPINA5, SERPINB1, SERPINI1, SFRP1, SFRP4, SIRAL2, SLC24A3, SOBP, SPRR3, SSPN, SSR4, ST8SIA1, STAR, SUSD4, SYT1, TAOK3, TBC1D4, TFF1, TFF3, TMEM255A, TNNC1, TNNC2, TNNI1,
TNNI2, TNNT1, TNNT3, TOB1, TOX3, TRIM36, TSPYL5, TTN, TXNDC9, UQCRC2, UROD, USP7, VAMP1, VDAC3, VEGFA, WT1, ZC3HAV1, ZDHHC11, ZDHHC6, ZFC3H1, ZFPM2
